Organism: Homo sapiens
Source: Enrichr library RNAseq Automatic GEO Signatures Human
Set type: genes differentially expressed between conditions of a GEO RNA-seq study

Up-regulated or higher (250):
ABCB10, ABHD18, ACSL4, ACTR2, ACVR2B, ANKIB1, ANKRD13C, ANKRD40, ANLN, ANP32A, AP2M1, AQR, ARG2, ARIH2, ARMCX3, ARPC3, ASPM, ATF6, ATP13A3, ATP5F1B, ATXN7L3B, AVL9, AZI2, B4GALT6, BCL2L12,
BNC2, BORCS7, BRWD3, BTBD7, BTG2, C2orf69, CARHSP1, CASTOR3P, CCNYL1, CCPG1, CCZ1, CCZ1B, CDC25A, CDC27, CDC37L1, CDKN1B, CERKL, CFL2, CHRAC1, CLCC1, CLCN3, CNKSR2, CNP, COQ2, COQ6,
COX7C, CPD, CPEB3, CRK, CSDE1, DCAF8, DCBLD2, DDHD1, DDX3Y, DENND10, DENND1B, DHX29, DICER1, DLD, EEA1, EFR3A, EGLN3, EIF4EBP2, ELK4, ENAH, ERGIC2, ERLIN2, EVI5, FAABTP, FAM111A,
FAM120B, FAM168A, FNIP2, FXR1, G3BP2, GCHFR, GFPT1, GPAM, GPSM2, GTF2H1, HACD3, HECTD1, HNRNPLL, HSPA4L, HYCC2, ICMT, IDH3A, IGF2BP3, IPMK, IQCB1, ISCU, JPT2, KATNAL1, KCTD3, KDELR2,
KIAA0232, KLHL28, KLHL42, KNSTRN, KPNA4, LCOR, LCORL, LRRC8B, LRRFIP2, LTAP1, MAP3K2, MAPKAPK5, MASTL, MBD2, MCFD2, MKKS, MOSMO, MRPS6, MTF2, MTIF2, MTMR9, N4BP2, NGRN, NIPA2, NKAP,
NKX6-2, NNT, NPEPPS, NRBP1, NUCB2, NUDT6, OARD1, OGA, PAFAH1B2, PCGF3, PDAP1, PGM2L1, PHF6, PHTF2, PKN2, PLCB1, PLCL1, PNRC2, POLK, POLR2D, POLR3K, PPARA, PPCS, PPP3CB, PRKCE,
PRPF38A, PRR13, PRTG, PUDP, RAB11FIP2, RAB14, RAB1A, RAB40B, RAD51AP1, RALBP1, RB1CC1, RBFOX2, RBM43, RBMS1, RBSN, RC3H2, RCN1, REST, RGL2, RO60, RORB, RP11-43F13.1, RRAGD, RRM2, RRP1B,
RSPRY1, RTCA, SAR1B, SCFD1, SENP2, SERF1B, SERINC3, SERTAD2, SESTD1, SF3A3, SFMBT1, SHCBP1, SKA2, SLC11A2, SLC24A1, SLC25A32, SLC35D1, SLC46A3, SMARCC1, SMIM10L1, SNTB2, SNX13, SNX14, SPRYD4, SRPK1,
STAG2, STX17, STXBP5, SUMO3, SYK, TACC1, TAF9, TAOK1, TASOR, TM9SF2, TMED5, TMEM243, TMTC3, TNPO1, TNRC6B, TRIM23, TRIM37, TSEN34, TSPAN6, TWF1, UBE2V1, UBE3A, UBE3C, UBTD2, UFL1,
USP25, VEZT, VLDLR, VPS37A, VPS72, VTI1B, WWP1, ZBTB37, ZC3H7A, ZCRB1, ZDHHC3, ZFP1, ZMAT3, ZMYM2, ZNF136, ZNF33A, ZNF33B, ZNF367, ZNF423, ZNF426, ZNF439, ZNF440, ZNF583, ZNF780B, ZNF788P

Down-regulated or lower (250):
ABCC4, AC008132.13, ACLY, ACTR5, AIF1L, AK2, AKR1B1, ALDH1B1, AP3S2, ARID2, ARL6, ARPC4, ARPC5, ARPP19, ASCC1, ATIC, ATP6AP1L, B3GLCT, BRICD5, BTG1, C12orf43, C1orf50, CABLES1, CALCOCO2, CAPN7,
CCT5, CDK19, CDK4, CDK7, CDKN1C, CERS6, CHCHD2, CHI3L2, CILK1, CMTM7, CNDP2, CNOT2, COA1, COPS8, CPA4, CPNE3, CREB3, CRPPA, CTTNBP2NL, CXADR, DDX18, DECR1, DESI2, DGKE, DPYSL2,
DR1, DTWD2, E2F1, E2F6, EAPP, EARS2, EMC4, ERMP1, FABP5, FADS1, FADS2, FAM149B1, FAM86EP, FBXL17, FBXW11, FGFBP3, FH, FMNL3, GANAB, GBE1, GCNT1, GNG4, GOLT1B, GTF3C3, H2AZ1,
H4C11, HDDC3, HIBCH, HMGCS1, HMGN2, HMGXB3, HNRNPDL, HPS4, ICA1L, IDI1, IDS, IGIP, IL32, IMMT, INPP1, INSIG1, ITGB1BP1, ITPRIPL1, LAMTOR1, LDLR, LIG3, LIPC, LMO4, LRATD2, LRR1,
MACIR, MAGOHB, MAP4K5, MAT1A, MCM10, MCM5, MCM6, MCM7, MCMBP, MCUR1, MED15P9, METTL13, MID1IP1, MOSPD1, MPV17L2, MRPL19, MRPS10, MRPS14, MRPS17, MSANTD3, MSL3, MSL3B, MTHFD1, MTHFS, MTMR8,
MVK, NABP2, NASP, NAT10, NBN, NCEH1, NCOA7, NDFIP1, NDUFAF4, NEU1, NHEJ1, NMB, NOX1, NR1I3, NUBPL, OCIAD2, OSGEP, OTUB1, PAGR1, PARP15, PDIA3, PDLIM5, PDXK, PEX19, PHB1,
PIGL, PLEKHA5, POGLUT1, POLE3, PPP4R1, PREB, PRELID3B, PRKAR2B, PRKX, PSMA7, PSMC4, PTBP3, PTP4A3, PURA, PUS7L, PWP1, QDPR, RAB11FIP1, RAD51, RAD51D, RALA, RAP1GDS1, RAP2A, RAP2B, RASGRP1,
RBM18, RBMX, RCC2, RCOR3, RETREG1, RNASEK-C17orf49, RNF187, RNF41, RP11-382A20.3, RPS6KA5, RRP15, RSU1, RUNX2, SCD, SERPINE2, SET, SF3B3, SIN3A, SLC12A6, SLC16A1, SLC26A2, SLC39A6, SLC71A2, SMAD2, SMIM12,
SMIM24, SNAP23, SOAT1, SPICE1, SPRING1, SPTSSA, SRGAP2B, SRGAP2C, SRI, SRSF2, SRSF3, SRSF6, SRSF7, STARD7, STAT6, STOML2, SUGT1, TAGLN2, TBPL1, TESPA1, TGFBR1, THAP12, TIMM50, TINF2, TM2D2,
TMEM231, TMEM267, TRDMT1, TRIM35, TSC22D1, TTC5, UBE2E2, UBE2E3, UBE2F, UBXN1, UQCRC2, USP51, VOPP1, VPS35, WARS1, WARS2, WDR12, WDR36, WDR82, XPO7, ZBED1, ZMAT2, ZNF395, ZNF503, ZNF714

Gene list: Runx2 Immature Kmt2A-Rearranged Karpas-45 GSE151820 1
Study: GSE151820
